# CPC015 MCF7 6H-dactinomycin-10.0

Organism: Homo sapiens
Source: Enrichr library LINCS L1000 Chem Pert
Set type: genes differentially expressed after treatment with a drug or compound
Resource: https://clue.io/

Up-regulated or higher (22):
- AAGAB (alpha and gamma adaptin binding protein)
- ADAM17 (ADAM metallopeptidase domain 17)
- AHCYL2 (adenosylhomocysteinase like 2)
- ANGEL2 (angel homolog 2)
- APOA1 (apolipoprotein A1)
- APOC4 (apolipoprotein C4)
- ASGR2 (asialoglycoprotein receptor 2)
- ATRAID (all-trans retinoic acid induced differentiation factor)
- BEGAIN (brain enriched guanylate kinase associated)
- BRCA2 (BRCA2 DNA repair associated)
- CPNE6 (copine 6)
- CYBB (cytochrome b-245 beta chain)
- GPRASP3 (G protein-coupled receptor associated sorting protein family member 3)
- IGF2R (insulin like growth factor 2 receptor)
- IGFALS (insulin like growth factor binding protein acid labile subunit)
- IL22RA1 (interleukin 22 receptor subunit alpha 1)
- IVNS1ABP (influenza virus NS1A binding protein)
- KCNQ1 (potassium voltage-gated channel subfamily Q member 1)
- RRN3 (RNA polymerase I transcription factor RRN3)
- TGFB2 (transforming growth factor beta 2)
- ULK2 (unc-51 like autophagy activating kinase 2)
- ZNF512B (zinc finger protein 512B)

Down-regulated or lower (64):
ABCA5 ABCA6 ABCC3 ABCC6 ABCC8 ABCD2 ACADL ADAM22 ADCY2 ADSL ANXA11 ANXA4 ANXA5 APEH AQP1 ARG2 ATXN7L1 B3GNT1 CAB39 CARMIL1 CCND3 CD163 CDC25B CHD3 CREBBP
CREBZF CSN3 CYLD DLEC1 DNAL4 DR1 DSP DUS1L EDNRB ELK4 EVL FAM234B FLJ42627 FOXP3 FUCA1 G3BP1 GAPVD1 GOSR1 HADHA HDGFL3 HEG1 HIF1AN HLA-B HNRNPDL JADE2
MAP2K5 MNAT1 NOSIP PLCB3 PRDM2 PSMF1 SOX11 XPNPEP1 ZNF783 ZNF79 ZNHIT2 ZNHIT3 ZNHIT6 ZWINT
